Organism: Homo sapiens
Source: Harmonizome dataset LINCS L1000 CMAP Signatures of Differentially Expressed Genes for Small Molecules
Set type: small molecule perturbation
Association: gene-small molecule associations by differential expression of gene following small molecule perturbation
Measurement: gene expression by L1000 assay

Increased expression (32):
CDC42EP3 PLXNA1 AMIGO2 AHR IGF2BP3 CD44 PLIN2 ATP10D PPP1R3C COLEC12 SLC5A3 ARL4C NT5E FZD6 EMP1 IER5 1060P11.3 LPAR6 CAV2 SPON2 CHST1 KLRB1 TRIB2 POSTN EXT1
GLIPR1 NIBAN1 DENND1B TNFSF10 ADM TMEM158 QPCT

Decreased expression (15):
- AGR2 (anterior gradient 2, protein disulphide isomerase family member)
- BEX3 (brain expressed X-linked 3)
- CCL19 (C-C motif chemokine ligand 19)
- COMP (cartilage oligomeric matrix protein)
- CRK (CRK proto-oncogene, adaptor protein)
- CXCL13 (C-X-C motif chemokine ligand 13)
- GOLGA8A (golgin A8 family member A)
- GRN (granulin precursor)
- GSTM3 (glutathione S-transferase mu 3)
- HPRT1 (hypoxanthine phosphoribosyltransferase 1)
- MYO5C (myosin VC)
- PLAAT3 (phospholipase A and acyltransferase 3)
- SERPINA3 (serpin family A member 3)
- SLC5A6 (solute carrier family 5 member 6)
- TENT5A (terminal nucleotidyltransferase 5A)

Gene set: BRD-A00993607_ALPRENOLOL_MCF7_6.0_h_10.0_um
